# Encorafenib_SNU-1

Organism: Homo sapiens
Source: Harmonizome dataset Tahoe Therapeutics Tahoe 100M Perturbation Atlas
Set type: drug perturbation
Association: gene-drug perturbation associations by differential expression of gene following drug perturbation
Measurement: gene expression by RNA-seq

Encorafenib perturbation in SNU-1 cell line (Tahoe Therapeutics)

Increased expression (100):
- PDE4D (phosphodiesterase 4D)
- PDE4B (phosphodiesterase 4B)
- RBMS3 (RNA binding motif single stranded interacting protein 3)
- HDAC9 (histone deacetylase 9)
- ANXA1 (annexin A1)
- INPP4B (inositol polyphosphate-4-phosphatase type II B)
- EEF2 (eukaryotic translation elongation factor 2)
- MACROD2 (mono-ADP ribosylhydrolase 2)
- SAMD4A (sterile alpha motif domain containing 4A)
- SCD (stearoyl-CoA desaturase)
- B3GALT1 (beta-1,3-galactosyltransferase 1)
- CLIP1 (CAP-Gly domain containing linker protein 1)
- MTHFD1L (methylenetetrahydrofolate dehydrogenase (NADP+ dependent) 1 like)
- IMMP2L (inner mitochondrial membrane peptidase subunit 2)
- EFNA5 (ephrin A5)
- CITED2 (Cbp/p300 interacting transactivator with ED-rich tail 2)
- TNFRSF11B (TNF receptor superfamily member 11b)
- PDGFC (platelet derived growth factor C)
- EGR1 (early growth response 1)
- SSBP2 (single stranded DNA binding protein 2)
- ENOX1 (ecto-NOX disulfide-thiol exchanger 1)
- SLC38A2 (solute carrier family 38 member 2)
- SLC7A11 (solute carrier family 7 member 11)
- CPED1 (cadherin like and PC-esterase domain containing 1)
- IARS1 (isoleucyl-tRNA synthetase 1)
- PABPC1 (poly(A) binding protein cytoplasmic 1)
- WARS1 (tryptophanyl-tRNA synthetase 1)
- CREB5 (cAMP responsive element binding protein 5)
- SLC7A1 (solute carrier family 7 member 1)
- HSP90AA1 (heat shock protein 90 alpha family class A member 1)
- LPP (LIM domain containing preferred translocation partner in lipoma)
- N4BP2L2 (NEDD4 binding protein 2 like 2)
- BACH2 (BACH transcriptional regulator 2)
- VCL (vinculin)
- ASCC3 (activating signal cointegrator 1 complex subunit 3)
- SLC1A3 (solute carrier family 1 member 3)
- TNFRSF10B (TNF receptor superfamily member 10b)
- SESN2 (sestrin 2)
- CLIC4 (CLIC family member 4)
- EGFR (epidermal growth factor receptor)
- SEMA3A (semaphorin 3A)
- ASNS (asparagine synthetase (glutamine-hydrolyzing))
- JUN (Jun proto-oncogene, AP-1 transcription factor subunit)
- PRELID2 (PRELI domain containing 2)
- HSP90AB1 (heat shock protein 90 alpha family class B member 1)
- MBNL2 (muscleblind like splicing regulator 2)
- ARID5B (AT-rich interaction domain 5B)
- ANKS1B (ankyrin repeat and sterile alpha motif domain containing 1B)
- RPS2 (ribosomal protein S2)
- NFE2L1 (NFE2 like bZIP transcription factor 1)
- RPS12 (ribosomal protein S12)
- SPTAN1 (spectrin alpha, non-erythrocytic 1)
- MLIP (muscular LMNA interacting protein)
- EXT1 (exostosin glycosyltransferase 1)
- HSPA9 (heat shock protein family A (Hsp70) member 9)
- RAB27B (RAB27B, member RAS oncogene family)
- PARD3B (par-3 family cell polarity regulator beta)
- HSPA8 (heat shock protein family A (Hsp70) member 8)
- MCL1 (MCL1 apoptosis regulator, BCL2 family member)
- MYO9A (myosin IXA)
- CAMK2D (calcium/calmodulin dependent protein kinase II delta)
- PLCE1 (phospholipase C epsilon 1)
- ARL4C (ARF like GTPase 4C)
- BPTF (bromodomain PHD finger transcription factor)
- DDIT3 (DNA damage inducible transcript 3)
- ITSN1 (intersectin 1)
- ITCH (itchy E3 ubiquitin protein ligase)
- CTIF (cap binding complex dependent translation initiation factor)
- TEAD1 (TEA domain transcription factor 1)
- SMYD3 (SET and MYND domain containing 3)
- AARS1 (alanyl-tRNA synthetase 1)
- MYOF (myoferlin)
- PPM1L (protein phosphatase, Mg2+/Mn2+ dependent 1L)
- MAP4 (microtubule associated protein 4)
- XKR6 (XK related 6)
- LMCD1 (LIM and cysteine rich domains 1)
- DIAPH3 (diaphanous related formin 3)
- FBXL17 (F-box and leucine rich repeat protein 17)
- AHCYL2 (adenosylhomocysteinase like 2)
- FHIT (fragile histidine triad diadenosine triphosphatase)
- MSRB3 (methionine sulfoxide reductase B3)
- APP (amyloid beta precursor protein)
- STAT3 (signal transducer and activator of transcription 3)
- BBS9 (Bardet-Biedl syndrome 9)
- RPS6KA3 (ribosomal protein S6 kinase A3)
- FNIP1 (folliculin interacting protein 1)
- CAMK1D (calcium/calmodulin dependent protein kinase ID)
- NMD3 (NMD3 ribosome export adaptor)
- IFIT2 (interferon induced protein with tetratricopeptide repeats 2)
- ANK2 (ankyrin 2)
- VPS13C (vacuolar protein sorting 13 homolog C)
- GPHN (gephyrin)
- MDM2 (MDM2 proto-oncogene)
- MYCBP2 (MYC binding protein 2)
- XPOT (exportin for tRNA)
- DST (dystonin)
- REV3L (REV3 like, DNA directed polymerase zeta catalytic subunit)
- RAD51B (RAD51 paralog B)
- RPS8 (ribosomal protein S8)
- FOS (Fos proto-oncogene, AP-1 transcription factor subunit)

Decreased expression (100):
PTMA, GAPDH, PKM, FLNB, TMSB4X, ADAM10, AHNAK, MINDY2, CACNB4, ERO1A, LOC112694756, ZNF292, S100A6, NFAT5, HSPA5, ECT2, GOLGA4, STAT1, CYB5B, ITGB1, EML4, RPS6, RBM39, GLI3, EIF4A2,
UBR5, LOXL3, SMNDC1, NAV2, SERPINB1, SMC4, TAF1D, ZMYND8, TJP1, DLG1, ZCCHC7, TXNIP, SHC1, DSCAM, PYGB, ALDH3A2, ZEB1, HNRNPA2B1, PIWIL1, SPRY4, DYRK1A, KDM3A, PFN1, BRWD1, AHI1,
NBAS, NF1, HJURP, CDC73, KMT2E, PPP2R2A, CENPF, PGK1, LCORL, RNF145, RBPJ, RIGI, SEC24D, RRBP1, STRN3, NPAS2, PTBP2, UBA6, TTC28, ARID4B, EVI5, AP3B1, S100A4, CNOT6L, PRRC2C,
MYO5C, NCOR1, USP34, TFG, ARID2, RBM25, USP3, PUM2, FOXK1, UNC13A, TBC1D22A, NUP58, SCLT1, WDR45B, RBM26, NAMPT, WSB1, CAMTA1, ZFAND3, ROCK1, PAN3, CUL3, NKTR, POTEF, HDLBP
